Organism: Homo sapiens
Source: Harmonizome dataset LINCS L1000 CMAP Chemical Perturbation Consensus Signatures
Set type: small molecule perturbation
Association: gene-small molecule associations by differential expression of gene following small molecule perturbation
Measurement: gene expression by L1000 assay

Increased expression (371):
SERTAD3, SCCPDH, MN1, ETFA, FKBP15, LRCH1, PKD1, STK25, GABRA6, APOBEC1, NDUFAF5, H2BC3, H2BC14, SULF1, BDH1, RELN, KLHL3, HIGD2A, CEP72, TXNL4B, SH2B1, LAG3, PLCB4, GNG13, NPVF,
RBCK1, RNF19B, SCGN, BAIAP2L2, TRIB3, PRDM9, PCDHA2, DENND4A, IL3, MROH9, GRM6, TRIM48, NSUN7, RRAGB, SLC25A38, LINC00588, LRRC37A4P, DUSP10, ITGB3, OR6A2, CLEC2D, GSE1, RIMBP2, MC2R, CXCL10,
RFX7, TNRC6B, TPX2, LATS1, DCAF1, RALA, FAM193B, TPI1, SEC31B, EEF1A2, CCR2, NR1H3, MSTN, F7, FOXN2, CHD2, ZNF254, LRRC14, GRM1, IGBP1, SLC6A1, ATXN1, IL32, MSX2, RAD21L1,
SCAPER, ZIC4, PTEN, FYCO1, RPA4, DNMT3B, SFTPB, HNRNPA1, TEX12, ASIC1, ZMYND8, ITPR1, ZFY, RBFOX2, CEACAM6, DOCK9, BPTF, PMFBP1, COL21A1, HMGXB3, KIAA1549L, FAM114A1, SCLY, GPLD1, LGALS13,
NIPSNAP3B, MAP3K7CL, KMO, SMAD7, ZNF280B, CCDC30, ANAPC15, ARID1A, PIK3R1, PRCC, PSG3, ZNF80, FOXI1, HMGB1, CDH13, CTAGE1, DGKB, RUNX2, PSMD1, KDM8, FGF12, DGKD, ZNF34, CFAP68, RSF1,
SPATA7, NDUFA10, PKD2L2, APAF1, DNAJC28, CDK5RAP1, CUL3, ZNF81, LIPG, ABCC9, GNRHR, OR2B2, HTR1E, TBL1XR1, GARNL3, IFNA16, CRTAM, NR3C2, AMOT, ZNF214, NEK9, ADRM1, WSCD2, DESI1, KCNAB1,
PCDH11X, CDH17, SLC12A7, SP100, ANKRD36, AAK1, RIC3, PLA2G4C, LINC01278, FAM168A, TNFAIP1, M6PR, GTF2F2, COL19A1, DDB2, RNLS, HLA-F-AS1, PSG2, LRP5L, CA1, USP18, NRXN3, SIM1, NUP210, DDX1,
H2BC15, H3C1, KIAA0930, NLGN4Y, GABRD, NIT1, ZNF471, CDKL5, HOXC10, WRNIP1, KCND1, TTC33, AICDA, TOX3, STX1A, SLC4A1AP, H2BC17, MAGEA4, CUL4A, MC5R, ZNF345, DMD, FSHR, AGMAT, LMO7,
TNFSF9, MIA2, STK10, ZIC3, KRTAP4-7, TM4SF4, MAGEA12, RGS13, STAMBPL1, GUCY2C, CENPM, PDHB, ITGB1BP2, PLAC1, STX17, TSC1, ATF7IP, SAMD4A, CYSLTR2, CGA, ARHGEF26, ZFP30, ZDHHC3, ZNF195, BTG1,
PHKA2, RPH3AL, ELF2, GMPR2, KIAA0319, ARHGEF10L, ARID3A, PMCH, AKR1C4, NKAPD1, MYRIP, FAHD2A, IFNA21, PPFIBP2, RGS3, FHOD1, GDF11, SLC2A4RG, CBLN1, IFNA4, CAMKK2, FGFR1, C1orf105, ZNF234, INPP5A,
PKM, IFNA6, LSM14A, RPH3A, CCDC7, POU1F1, ABCD2, C2CD3, GNRH1, PMCHL1, ARAP1, PDZRN4, SNAP91, CACNB3, PDS5B, CLTA, TRPC5, ZFYVE26, KLF8, KCNV1, CLCA2, ARL6IP5, HMGB3, USH2A, HNRNPA3P1,
GLT8D1, HTR2C, OR2J3, POLR1F, CALHM2, ZNF335, NOX3, POMGNT1, RAI2, DIAPH3, TCP10L, TOPORS, POLR1D, ATAD5, CEACAM5, ARHGAP26, PDE1A, JCAD, IKBKE, RAB40B, PPP1R3A, ARFGAP3, RPL13P5, DSCR4, TAS2R16,
KLHL20, DNPEP, EPHA7, PPEF2, IKZF2, TSPAN9, NSFL1C, SLAMF1, PAIP1, GTSE1, INVS, CRB1, PLXND1, CDKN2A, OAS3, AGTR2, CDR1, LRP2BP, HES2, SCN4A, NSUN5, GRM7, PPP1R7, SLC3A1, LGI1,
THAP4, AKR1C3, EMCN, CEP162, GGA3, GRM5, CNKSR2, KIF4A, FBXO4, KBTBD4, PARVB, FAM50A, FAT1, PKNOX2, SSX1, ANKRD34C, ZNF407, PRR14, IMPG1, RPL38, TBXT, SLC66A3, MRPS18C, MXRA5, MACROH2A1,
SLC2A3, ARPP21, ALDH2, LNPEP, SCAI, ATG10, IFNA14, RGS16, G6PC2, MAGEA8, COL15A1, PCDHGB6, GTPBP10, RAB26, LUC7L3, CC2D2B, HRH3, ZNF235, CIITA, ZNF157, TULP2

Decreased expression (305):
PPIA, RPS23, CFL1, RPL23A, ADGRA3, CCDC33, STEAP1B, ENOSF1, KCNQ4, SCNN1B, SH3YL1, VGLL1, PIWIL2, RNASET2, TREML2, RPL37A, RPS18, TMSB10, ZER1, FRAS1, DNASE1L3, SOX2, SLC5A2, RNF138, RPS6KB2,
RAP1B, CXCR2, HROB, SEPTIN10, ROPN1B, OBSCN, CPM, FCGRT, TAF6L, CSF3, OR1F2P, GABRP, SYT5, MEPE, SLC22A8, PRRG2, CRYAA, WWTR1, EPN1, BDKRB1, P3H2, FGF6, YES1, ASIC4, DNAH17,
TRIB2, DCAF7, FCMR, MRPS10, AMD1, NPAS1, GDPD3, EEF1AKMT2, BUD23, ALPL, AQP3, C6orf47, BAG5, DNAAF8, MAOB, SEMA6D, SLC26A1, FNDC8, HOXD10, IL36A, PDSS2, CRYBB2, STAT3, IFNB1, KLF3,
PNMT, PSKH1, GPR173, CRYBB1, MSRA, AVP, OAZ2, PDIA2, SYK, MCUB, DUSP9, USP46, ADGRB1, WNT6, CRYBB3, TBP, CEBPE, ANKRD2, DIMT1, SLC13A2, ZNF358, APOL5, TNFRSF13B, PTH1R, SLC6A7,
TMEM134, FANCE, PHKG1, CNTN2, GPRC5D, WTAP, RPL30, MAD2L1BP, DNAH3, NECAB2, DUOX1, KRT10, KLK11, CALML3, ELL2, MTHFR, PDE9A, CAPN3, AQP7, GPD1, PDPK1, PI3, ZNF271P, SLC4A4, PRRX2,
S1PR2, TUSC2, SNX3, CELP, GIPR, SPCS3, MEIS2, SLC13A3, DNASE1L2, JMJD7, TPSD1, AHI1, PRLH, FIP1L1, AQP2, PFKFB4, MORN1, ADAMTS13, BAIAP3, CLN8, HCN2, CACFD1, USP14, CRYGC, CLBA1,
GLO1, SLC6A11, GRIK5, MYNN, PYY, IL1B, OXCT2, TRPV4, CWH43, IGF2-AS, NHLH1, ACACB, KCNF1, INSL5, SLC18A3, ST7L, GATA1, OLFML3, ZBTB7B, KRT5, ALX3, CAT, NDRG2, FIG4, ERC2,
UBE2E3, CDKN1C, CD177, TSPAN31, TRAPPC9, TMEM165, POGLUT1, NBR2, ADRB2, GRK1, KLHL11, DKK4, ZNF787, ATXN7L3B, FZD8, UBE2J1, AKIRIN1, PRRG4, SCAMP2, RPL41, SLC25A24, HOXD3, PPIL6, MAGEH1, BMP8A,
PLP1, FBXL4, CYFIP1, HDDC2, TMT1A, ELAVL2, UXS1, CTRC, DCUN1D4, ADAMTSL2, ECHDC1, ATP11B, CRACDL, PRKACA, EIF4EBP2, SHANK1, MT1M, GPR161, AGAP2, PENK, PPP1CA, CA14, LRP3, TSPAN13, F3,
GOLGA7, RPL28, CD1A, NUP107, TLE6, CLINT1, GPAA1, SNRNP27, CCNC, PSORS1C2, HDAC2, KCNA2, GRM2, GREB1, HOXA4, UNG, THBD, LINC01565, HECA, TTYH1, EXOSC9, POU3F4, CCDC70, C1orf56, MATN4,
SOD2, CYB561, KMT2D, RPL7A, TMEM63A, PKLR, LIPF, NMB, CHAF1B, USP39, ZNF629, BCAS2, MRPL36, RPLP1, TMBIM4, AMFR, NOTCH4, METTL9, BARX1, FAM215A, RRP15, GBX1, PINK1, KRT83, SLPI,
FKBP6, PLLP, OVOL1, GJC2, PNMA3, MAP3K10, NOX5, PGC, KDELR2, RBPJL, GPR135, FHIT, PSME3IP1, SHTN1, TONSL, ABHD6, WWOX, SEZ6L, TGFA, CADM3-AS1, METTL1, NCK2, SYNDIG1, MTRR, HADHA,
GDPD2, DOP1A, MOCS2, DSCAM, C1QL1

Gene list: BRD-K31606237
